# RPL36AL

Organism: Homo sapiens
Source: Harmonizome dataset CM4AI KOLF21J CRISPRi Gene Perturbation Atlas
Set type: gene perturbation
Association: gene-gene perturbation associations by differential expression of gene A following perturbation of gene B
Measurement: gene expression by RNA-seq

ribosomal protein L36a-like. Cytoplasmic ribosomes, organelles that catalyze protein synthesis, consist of a small 40S subunit and a large 60S subunit. Together these subunits are composed of 4 RNA species and approximately 80 structurally distinct proteins. This gene encodes a ribosomal protein that is a component of the 60S subunit. The protein, which shares sequence similarity with yeast ribosomal protein L44, belongs to the L44E (L36AE) family of ribosomal proteins. This gene and the human gene officially named ribosomal protein L36a (RPL36A) encode nearly identical proteins; however, they are distinct genes. Although the name of this gene has been referred to as ribosomal protein L36a (RPL36A), its official name is ribosomal protein L36a-like (RPL36AL). As is typical for genes encoding ribosomal proteins, there are multiple processed pseudogenes of this gene dispersed through the genome. [provided by RefSeq, Jul 2008] (NCBI Entrez Gene Database, 6166)

Increased expression (219):
OR9H1, TUBA8, GH2, NUTM2G, SDS, LLPH, TIMP3, PLOD2, CD200R1, GIP, CELA3B, CATIP, PARP15, SCN2B, MMP20, HBG2, C19orf38, SPMAP1, NPIPA6, CTXND1, GYS2, PCDHA5, TMEM270, CD5, ERFE,
SLC25A34, RTL9, SORCS1, SLC26A9, MEP1A, MMS22L, WEE2, RASL10A, HTR6, AP5S1, HNF4A, NTRK2, HLF, MAP3K7CL, ALDH7A1, OCSTAMP, IGFL3, MFAP5, MYOM3, TRPV5, SFTPB, ABCG4, BHLHE40, ADAT3, LARP7,
SSTR5, SLC16A6, PLIN4, PON1, SLC35G6, TNFSF15, AZGP1, WT1, LRRC56, CALN1, ASF1A, CIMAP2, TMPRSS5, IQCF1, ADRB1, PAPOLA, BDKRB1, MYEOV, DDX3X, CSAG2, CCDC42, CYP2C8, MYH6, SQOR, PNMA6F,
PRRT1B, TRIM75, CLEC20A, TUBB8B, H2BW2, GARIN1A, WDR97, WASHC2A, WNT9B, PNPLA1, NR1I3, AMHR2, C6, CD48, HPR, ITK, IRF8, RRAGD, RPS13, TMEM235, ZIC4, TPTE, ZAR1L, HAL, OOSP1,
UTS2, RRBP1, CLDN20, CFAP45, ZAN, SH3TC2, POMC, WNT8B, NPIPB15, GOLGA6D, CHURC1, C22orf42, RPS21, AGXT2, P2RY13, CCL15, ZCCHC18, LRRK2, KLK2, PRM1, CDHR4, VAX2, RPA4, FNDC4, NIM1K,
GRIN1, SLC13A1, HCRT, UBQLNL, ADGRA3, CYP1A2, HLA-DQA1, GLB1L2, GSC2, KRTAP10-2, RASA4, SERPINB8, KCNA5, TM4SF18, MEPE, CXorf58, CNGB1, FCER1G, LRRC25, TRIM7, ANKRD53, FAM193A, SMIM17, TSPAN12, PNLIP,
OR14J1, OTOP2, TMEM31, NOBOX, DCT, OR52N4, TMEM52B, NUTM2D, POU3F4, TIMP4, DAND5, MST1, OR14A2, LAMP3, DSEL, PSMA8, EBI3, MMP13, DNAH8, CD34, RAB7B, NRSN1, HRG, ZNF382, SP5,
BMX, DCAF12L2, PNLDC1, OR9Q1, ATOH8, PLA2G4E, EXOC2, SLC22A6, SLC25A52, NOS2, PCDHGA12, ZNF569, DGKQ, SMYD1, DDX53, CD276, UBA2, LYPLAL1, PLEKHH2, BAZ2A, HASPIN, LYN, USP32, IQANK1, ZNF471,
CFAP90, VAMP5, PCDHB16, NRK, CGREF1, HTR7, RNF19B, ZNF326, TIMMDC1, CALCB, P4HA1, ACSM6, CPNE9, DKK3, TAGLN, MCM3AP, AGPAT3, RAB11FIP5, RTN4IP1

Decreased expression (84):
- TTYH2 (tweety family member 2)
- SCARB1 (scavenger receptor class B member 1)
- UNC13D (unc-13 homolog D)
- ZNF600 (zinc finger protein 600)
- RPL36AL (ribosomal protein L36a like)
- PLXDC1 (plexin domain containing 1)
- POM121L2 (POM121 transmembrane nucleoporin like 2)
- TXK (TXK tyrosine kinase)
- MGAM (maltase-glucoamylase)
- KCNK2 (potassium two pore domain channel subfamily K member 2)
- VSTM5 (V-set and transmembrane domain containing 5)
- GABBR2 (gamma-aminobutyric acid type B receptor subunit 2)
- CCDC160 (coiled-coil domain containing 160)
- CHEK1 (checkpoint kinase 1)
- FIZ1 (FLT3 interacting zinc finger 1)
- ENPP4 (ectonucleotide pyrophosphatase/phosphodiesterase 4)
- GBE1 (1,4-alpha-glucan branching enzyme 1)
- AKAP1 (A-kinase anchoring protein 1)
- ZNF852 (zinc finger protein 852)
- SUPT5H (SPT5 homolog, DSIF elongation factor subunit)
- NCCRP1 (NCCRP1, F-box associated domain containing)
- CCDC39 (coiled-coil domain 39 molecular ruler complex subunit)
- SAV1 (salvador family WW domain containing protein 1)
- FGFR3 (fibroblast growth factor receptor 3)
- NPRL3 (NPR3 like, GATOR1 complex subunit)
- TOR2A (torsin family 2 member A)
- SPINDOC (spindlin interactor and repressor of chromatin binding)
- ABRAXAS2 (abraxas 2, BRISC complex subunit)
- SLC6A16 (solute carrier family 6 member 16)
- HTR2B (5-hydroxytryptamine receptor 2B)
- SCX (scleraxis bHLH transcription factor)
- MUS81 (MUS81 structure-specific endonuclease subunit)
- SCN11A (sodium voltage-gated channel alpha subunit 11)
- ABHD1 (abhydrolase domain containing 1)
- RFPL2 (ret finger protein like 2)
- GRAMD2A (GRAM domain containing 2A)
- AKAP11 (A-kinase anchoring protein 11)
- KLHL5 (kelch like family member 5)
- CELA2A (chymotrypsin like elastase 2A)
- CCDC78 (coiled-coil domain containing 78)
- ADGRE2 (adhesion G protein-coupled receptor E2)
- YPEL4 (yippee like 4)
- CLDN16 (claudin 16)
- PRDM6 (PR/SET domain 6)
- MTCH1 (mitochondrial carrier 1)
- PIRT (phosphoinositide interacting regulator of transient receptor potential channels)
- CCDC121 (coiled-coil domain containing 121)
- ZNF256 (zinc finger protein 256)
- LOC124906010 (uncharacterized LOC124906010)
- PCP4L1 (Purkinje cell protein 4 like 1)
- ZNF835 (zinc finger protein 835)
- CES3 (carboxylesterase 3)
- LMX1B (LIM homeobox transcription factor 1 beta)
- CRYGN (crystallin gamma N)
- POPDC2 (popeye domain cAMP effector 2)
- CHP2 (calcineurin like EF-hand protein 2)
- GABRG1 (gamma-aminobutyric acid type A receptor subunit gamma1)
- CLCNKA (chloride voltage-gated channel Ka)
- CD177 (CD177 molecule)
- AGBL4 (AGBL carboxypeptidase 4)
- MAP3K15 (mitogen-activated protein kinase kinase kinase 15)
- ANKRD65 (ankyrin repeat domain 65)
- RHOJ (ras homolog family member J)
- PRSS22 (serine protease 22)
- C2orf78 (chromosome 2 open reading frame 78)
- GFAP (glial fibrillary acidic protein)
- NR2C2 (nuclear receptor subfamily 2 group C member 2)
- CORO6 (coronin 6)
- SYCE1L (synaptonemal complex central element protein 1 like)
- E2F3 (E2F transcription factor 3)
- C1orf53 (chromosome 1 open reading frame 53)
- ZNF7 (zinc finger protein 7)
- SLC25A22 (solute carrier family 25 member 22)
- LCTL (lactase like)
- TTC39A (tetratricopeptide repeat domain 39A)
- ALAS1 (5'-aminolevulinate synthase 1)
- INSR (insulin receptor)
- CLCN6 (Cl-/H+ antiporter 6)
- IFT80 (intraflagellar transport 80)
- SLC30A3 (solute carrier family 30 member 3)
- CHMP4C (charged multivesicular body protein 4C)
- ZNF385B (zinc finger protein 385B)
- UAP1 (UDP-N-acetylglucosamine pyrophosphorylase 1)
- SCARF1 (scavenger receptor class F member 1)
